Organism: Homo sapiens
Source: Enrichr library LINCS L1000 Chem Pert
Set type: genes differentially expressed after treatment with a drug or compound
Resource: https://clue.io/

Up-regulated or higher (90):
- ABCB6 (ATP binding cassette subfamily B member 6 (LAN blood group))
- AKAP13 (A-kinase anchoring protein 13)
- ALG8 (ALG8 alpha-1,3-glucosyltransferase)
- API5 (apoptosis inhibitor 5)
- ASB4 (ankyrin repeat and SOCS box containing 4)
- ATP6V0A4 (ATPase H+ transporting V0 subunit a4)
- BTG1 (BTG anti-proliferation factor 1)
- CAPG (capping actin protein, gelsolin like)
- CAST (calpastatin)
- CEBPZ (CCAAT enhancer binding protein zeta)
- CLCNKB (chloride voltage-gated channel Kb)
- COMMD8 (COMM domain containing 8)
- COPS7B (COP9 signalosome subunit 7B)
- COPS8 (COP9 signalosome subunit 8)
- CPOX (coproporphyrinogen oxidase)
- CR2 (complement C3d receptor 2)
- CROCCP3 (CROCC pseudogene 3)
- CSF2RA (colony stimulating factor 2 receptor subunit alpha)
- CTNNAL1 (catenin alpha like 1)
- CUL9 (cullin 9)
- CYP39A1 (cytochrome P450 family 39 subfamily A member 1)
- DEFB1 (defensin beta 1)
- DNMT1 (DNA methyltransferase 1)
- DTNA (dystrobrevin alpha)
- ENDOU (endonuclease, poly(U) specific)
- EPHX2 (epoxide hydrolase 2)
- EXOSC4 (exosome component 4)
- FBXO24 (F-box protein 24)
- FOXM1 (forkhead box M1)
- FSD1 (fibronectin type III and SPRY domain containing 1)
- GMFB (glia maturation factor beta)
- GULP1 (GULP PTB domain containing engulfment adaptor 1)
- HAVCR1 (hepatitis A virus cellular receptor 1)
- HEXIM1 (HEXIM P-TEFb complex subunit 1)
- HTR3A (5-hydroxytryptamine receptor 3A)
- IDS (iduronate 2-sulfatase)
- IER3 (immediate early response 3)
- IGHM (immunoglobulin heavy constant mu)
- IGHMBP2 (immunoglobulin mu DNA binding protein 2)
- IMPG1 (interphotoreceptor matrix proteoglycan 1)
- IQGAP1 (IQ motif containing GTPase activating protein 1)
- ISL1 (ISL LIM homeobox 1)
- ITGA2B (integrin subunit alpha 2b)
- ITGB1BP1 (integrin subunit beta 1 binding protein 1)
- KAZN (kazrin, periplakin interacting protein)
- KCNA2 (potassium voltage-gated channel subfamily A member 2)
- KCNMA1 (potassium calcium-activated channel subfamily M alpha 1)
- KDM4A (lysine demethylase 4A)
- KIF22 (kinesin family member 22)
- KLHL9 (kelch like family member 9)
- LCN2 (lipocalin 2)
- LEPR (leptin receptor)
- LGMN (legumain)
- LHX1 (LIM homeobox 1)
- MPZL1 (myelin protein zero like 1)
- MTERF3 (mitochondrial transcription termination factor 3)
- NHLRC2 (NHL repeat containing 2)
- NOTCH2 (notch receptor 2)
- NPR1 (natriuretic peptide receptor 1)
- NQO2 (N-ribosyldihydronicotinamide:quinone dehydrogenase 2)
- NRTN (neurturin)
- NRXN2 (neurexin 2)
- NUDT9 (nudix hydrolase 9)
- OAS2 (2'-5'-oligoadenylate synthetase 2)
- PCBD1 (pterin-4 alpha-carbinolamine dehydratase 1)
- PCNA (proliferating cell nuclear antigen)
- PPP2R5C (protein phosphatase 2 regulatory subunit B'gamma)
- PREP (prolyl endopeptidase)
- PRLH (prolactin releasing hormone)
- PRPSAP2 (phosphoribosyl pyrophosphate synthetase associated protein 2)
- RBKS (ribokinase)
- RNF167 (ring finger protein 167)
- RPA1 (replication protein A1)
- SEC63 (SEC63 protein translocation regulator)
- SFRP1 (secreted frizzled related protein 1)
- SMYD3 (SET and MYND domain containing 3)
- SNX11 (sorting nexin 11)
- STK17A (serine/threonine kinase 17a)
- TAPBPL (TAP binding protein like)
- TBX10 (T-box transcription factor 10)
- TG (thyroglobulin)
- TJAP1 (tight junction associated protein 1)
- TOMM34 (translocase of outer mitochondrial membrane 34)
- TPSB2 (tryptase beta 2)
- TRAP1 (TNF receptor associated protein 1)
- TXNRD1 (thioredoxin reductase 1)
- WSB1 (WD repeat and SOCS box containing 1)
- XK (X-linked Kx blood group antigen, Kell and VPS13A binding protein)
- YRDC (yrdC N6-threonylcarbamoyltransferase domain containing)
- ZNF493 (zinc finger protein 493)

Down-regulated or lower (47):
- ASGR2 (asialoglycoprotein receptor 2)
- ARID1A (AT-rich interaction domain 1A)
- CLDN7 (claudin 7)
- HEBP1 (heme binding protein 1)
- DRD1 (dopamine receptor D1)
- HLTF (helicase like transcription factor)
- CENPS (centromere protein S)
- ASMT (acetylserotonin O-methyltransferase)
- ACAP1 (ArfGAP with coiled-coil, ankyrin repeat and PH domains 1)
- CALM1 (calmodulin 1)
- REX1BD (required for excision 1-B domain containing)
- AFF1 (ALF transcription elongation factor 1)
- HNRNPL (heterogeneous nuclear ribonucleoprotein L)
- PTPRC (protein tyrosine phosphatase receptor type C)
- DHRS2 (dehydrogenase/reductase 2)
- BCLAF1 (BCL2 associated transcription factor 1)
- ARHGAP35 (Rho GTPase activating protein 35)
- ARTN (artemin)
- EHMT1 (euchromatic histone lysine methyltransferase 1)
- DSG2 (desmoglein 2)
- BAHD1 (bromo adjacent homology domain containing 1)
- CD47 (CD47 molecule)
- RETREG2 (reticulophagy regulator family member 2)
- CAPRIN2 (caprin family member 2)
- DYRK1B (dual specificity tyrosine phosphorylation regulated kinase 1B)
- ERG (ETS transcription factor ERG)
- ZNF862 (zinc finger protein 862)
- FGFR2 (fibroblast growth factor receptor 2)
- BRD7 (bromodomain containing 7)
- CASP10 (caspase 10)
- LSS (lanosterol synthase)
- FDPS (farnesyl diphosphate synthase)
- ADCY2 (adenylate cyclase 2)
- SATB1 (SATB homeobox 1)
- CCNF (cyclin F)
- DCAF16 (DDB1 and CUL4 associated factor 16)
- APOC4 (apolipoprotein C4)
- ZNF586 (zinc finger protein 586)
- ZNF91 (zinc finger protein 91)
- ALDH6A1 (aldehyde dehydrogenase 6 family member A1)
- RAE1 (ribonucleic acid export 1)
- EXT2 (exostosin glycosyltransferase 2)
- PUM2 (pumilio RNA binding family member 2)
- ARHGAP15 (Rho GTPase activating protein 15)
- HFE (homeostatic iron regulator)
- E2F4 (E2F transcription factor 4)
- HLF (HLF transcription factor, PAR bZIP family member)

Gene list: CPC005 A549 24H-homatropine bromide-10.0
